CPC004 HEPG2 6H-cycloheximide-10.0
Homo sapiens, Enrichr library LINCS L1000 Chem Pert

Set type: genes differentially expressed after treatment with a drug or compound
Resource: https://clue.io/

Up-regulated or higher (85):
ABI2 ADAMTS7 AMDHD2 ANGPTL2 ANKFY1 ANKRD10 ANXA11 APEH APOA1 AQP1 ARHGAP26 ARHGAP28 ARID5B ASPH ASXL2 ATP5F1D ATP5MJ ATXN2L BAG4 BAHCC1 BIN1 BIRC5 C11orf71 CA14 CA4
CACNA1I CALML3 CAPZA2 CARMIL1 CCDC59 CDC20 CDKN1C CENPF CENPS CHD8 CRHR2 CTRL CXCR5 CYP1A2 DAP DHRS12 DHRS7 DKK3 DNASE1L1 DTNA EED ELAC2 F11R FGF5 FOXF1
GALNS GTF2E2 HAVCR1 HDAC6 HLA-DMA IFNA2 IGSF9B IL16 IL21R ITGB1 JPT2 KIF5B KIF5C KLHL21 LINC00597 LINC01565 MYO1F OXSR1 PAN2 PAX4 PGM5 PLCB3 PLCE1 PRCP PTPRF
SYK TM9SF3 UBQLN2 UTP14A UTP25 VAPB VIPAS39 WASHC3 ZWINT ZXDB

Down-regulated or lower (102):
ADCY2 ANK2 AP1S1 ARHGEF18 ASAP3 ASB8 ASRGL1 ATP2C1 BCKDHB BCL2L10 CASP1 CBLB CCDC33 CCL5 CD7 CDH4 CDK10 CENPC CHN2 CIB2 CNOT3 COL8A1 CTSD CXCR1 CYP2E1
DCP1A DHRS2 DICER1 DNAH6 DOCK6 DPM3 DVL1 ECEL1 EDA2R EHMT1 EIF1AX EML3 ERC2 FBXO11 GHRHR GPNMB HEG1 HFE HHEX HOXD10 HSPH1 HUS1 IDH3A IFI44L IGF2R
IGHM INF2 ING1 ITGB3 KAZALD1 KXD1 LDB3 MELK NAV2 NPBWR2 NR2F6 P2RY14 P2RY2 PAK6 PCLAF PIK3R3 PKLR PLP1 PLXNA1 PMP22 PMPCA PNLIPRP2 POLD4 PPP1R14B PPP1R7
PRB1 PRDX6 PRKCI PSMC6 PSMD2 PTK2B RARB RBM15B RFC2 RFPL2 RFX1 RGS5 RIMS2 RPL18 RREB1 SIKE1 SIRT5 SLC22A1 SLC29A1 SLC3A2 SPN SPPL2B SSTR3 ST3GAL6 TAPBPL
WDR26 ZNF586
